Organism: Homo sapiens
Source: CM4AI KOLF21J CRISPRi Gene Perturbation Atlas, Harmonizome

Up-regulated genes (192):
ABCA5, ABCG5, ACER2, ACP4, ADRB1, AKR1C3, ANKRD40CL, ANKRD55, ARF1, ARHGAP22, ARHGAP36, ARMH2, ARRDC1, ASB15, ASB9, BAAT, BAIAP2, BANF2, BBLN, BCL2A1, BCL2L13, BIRC7, BSND, BTBD2, BTNL2,
C18orf63, CACNA1F, CACNA1G, CACNG2, CALHM1, CAMK2B, CD19, CD1D, CDON, CELA2A, CELF6, CFAP161, CHRD, CHRNA10, CIB3, CIDEA, CKM, CLDN34, CLEC2A, CLEC4C, CLIC4, CMTM5, COG6, COL11A2, CSAG1,
CSTL1, CUEDC1, CXorf65, CYP4A22, DAPK1, DCUN1D2, DHX30, DNAI7, DYNC1LI2, EFNA1, ENY2, EPHA5, EPPIN, ETV7, FAM178B, FN3KRP, FNDC7, FNDC8, FOXD4L5, FRMPD1, GFRA3, GJB5, GNAI3, GNLY, GPR37L1,
GRAP2, GRM2, HAL, HBG1, HCRTR2, HEPN1, HNRNPUL1, HORMAD1, HYCC1, ICOSLG, IGFBP1, IL21R, IL4R, IRF4, ITGB5, ITPKA, IZUMO4, JCHAIN, KCNA7, KCNE4, KCNH3, KHDC1L, KLK4, KLK5, KRCC1,
LAMA1, LCN12, LOC124900192, LPA, LPAR5, LRRC56, LRRC73, LRRIQ4, LY6H, MAG, MBTPS2, MEPE, MGP, MIA, MINAR2, MPO, MT1M, MYEOV, NANOS2, NPAS4, NPIPB9, NPY2R, NRROS, NSUN3, OC90,
OOSP3, OR2A1, OR9H1, OTOP2, PCDHA7, PCDHGA4, PHF24, PIWIL3, PKDREJ, PKP1, PLA2G4E, PLET1, PNOC, POTEF, PPBP, PPP1R14C, PPTC7, PRKAG2, RBFOX3, REN, RIMBP3C, RNASEH1, RPS18, RXYLT1, S100B,
S100G, SAMD11, SCNN1G, SDHA, SEL1L3, SLC39A5, SLC7A9, SP9, SPDYE11, SPDYE4, SPINK14, SPRR2F, STYXL2, SYNDIG1L, TACC2, TBC1D25, TBC1D31, TBX1, TBX10, TDRD10, TECRL, TEX38, TFAP2A, THSD8, TMCO2,
TMEM100, TNFRSF19, TRAPPC1, TREH, TRO, TSSK1B, TTLL8, TXNDC8, TYW1B, UBAP1, USP12, USP26, WNK4, ZFYVE28, ZHX3, ZNF100, ZNF556

Silenced gene: OLFML2A
